# Cd19-Targeted Car Chimeric Antigen GSE112566 1

Organism: Mus musculus
Source: Enrichr library RNAseq Automatic GEO Signatures Mouse
Set type: genes differentially expressed between conditions of a GEO RNA-seq study

Up-regulated or higher (250):
Ifi209, Otulin, Cables1, Nucb2, Gimap3, Irak2, Il18r1, Trim21, Igflr1, Rgs10, Slc39a6, Ifi206, Otulinl, Frmd4b, Txnip, Ankrd55, Ttyh3, Ctsw, Sh2d2a, Dusp7, Tgtp1, Mndal, Col6a1, Tm6sf1, Parp10,
Foxp1, Cnp, Slfn1, Akt2, Plek, Smap2, Ctsc, Sgk1, Ptpn22, Acvrl1, Ifi47, H2-Q4, BC094916, Ms4a4c, Klf10, D630039A03Rik, Cited2, Fgl2, Wwc1, Gm5970, Ttc7b, Art2b, Il10, Vsir, BC147527,
Rab37, Aqp9, Slc9a9, Rasa3, Gata1, Ccdc134, Ly9, 4930453N24Rik, Tha1, Slc16a2, Nptn, Serinc3, Eif4e3, Fli1, Crot, Gimap4, Rab19, Gimap8, Gm18752, Slc37a3, Gm12250, RP24-560O24.2, Pecam1, Ly6c2, Lag3,
Gpr146, Tlr1, Ifi27l2a, Cxcr3, Gbp3, Maf, Ifi208, Mmd, Arl4c, Dusp6, Gvin1, Slc16a6, S1pr4, Ormdl3, Pigc, Izumo1r, Naa20, Igkv12-89, H2-T10, Pde2a, Tmem229b, Mxd1, Dusp5, Pld4, Neurl3,
Tnfrsf13b, St14, Irf1, Tcof1, Tnfrsf26, Iigp1c, Mppe1, Pip4k2a, Fam174b, Acss1, Cln3, Csf1, Ifi213, Tnfrsf23, Hopx, Cln5, Hpgds, Snx9, Ppp3cc, Ms4a4b, Stat2, Cd247, Gbp6, Casp2, Samd9l,
Evi2a, Pdcd4, Ighv14-4, Cd274, Irf8, Gzma, Tex264, Tor1aip1, Tgtp2, Cxcr6, Recql, Cr1l, Gbp9, Nipal1, Peli1, Gm15280, N4bp1, Gimap9, Fbxo17, Acer2, Tex2, Vipr1, Retreg3, Trib2, Ifngr1,
Evi2b, Entrep3, Chst2, Kbtbd11, Dusp10, Csk, Sdc3, Igtp, Macroh2a1, Xaf1, Mcl1, Fyn, Cyp11a1, Rgs3, Sytl2, Arhgap10, Il18rap, Sdcbp, Cd96, Rtp4, Hlx, Ust, Tbkbp1, Arhgef1, Lfng,
Akap12, Pcsk7, Arhgap18, Cmtm6, Serpina3f, Gimap5, Bcl2l11, Lgals3, Gng12, Hrh2, Rflnb, Iigp1, Pigx, Ccdc102a, Gbp4, Oas2, Ddx60, Slfn8, Gpr55, Adrb2, Ppp4r1, Ahnak2, Slfn2, Hmgn2, Parp12,
Patj, Ublcp1, Nuak2, Oasl2, Zbp1, Irgm1, Gm8221, Gm8113, Pros1, Pim1, Mitd1, Gbp11, Trbv3, Ugcg, Fam240a, Cbfb, Eif2ak3, Gvin2, A430005L14Rik, Nfatc1, Ifit2, Oas1a, Tmem64, Gcnt2, Arl15,
Irgm2, Arhgap4, Col6a2, Tbc1d4, Plac8, Igf1, Cd8a, Lims1, Furin, Osbpl5, Il6st, Gpr18, Epsti1, Isg20, Fcrl2, Tcn2, Itih5, Prkcq, Pmm2, Rundc3b, Oit3, Elovl5, Hcst, Adora2a, Ms4a6b

Down-regulated or lower (250):
1500009L16Rik, 2900026A02Rik, A930003A15Rik, Abcc1, Abcg2, Acsl1, Acsl3, Adap1, Adcy2, Adcy3, Adprm, Afap1, Ahi1, Aim2, Aldh2, Anxa4, Apc2, Hap1, Arfgef3, Arhgef17, Armcx4, Arvcf, Atcay, Atic, Atrnl1,
Axl, Azin2, Bace2, Batf3, Bcam, Bcl2l14, Bcl7a, Btla, Btnl7-ps, C3, Cacna2d2, Capsl, Casz1, Ccdc141, Ccdc40, Ccdc88a, Cd200, Cd74, Cd79b, Cd83, Chn2, Cimap1c, Clic4, Coq8a, Cox6b2,
Crebl2, Cryz, Ctsz, Cttn, Cuedc1, Cul7, Daam1, Dclk1, Ddb1, Des, Dlg3, Dnajc12, Dock6, Ehbp1, Emb, Eng, Entpd2, Nbl1, Erlin1, Ermn, Etv6, Extl1, Fabp5, Fah, Fbxo2,
Ffar2, Foxf1, Galc, Gas2l1, Gcnt3, Gdf11, Gga2, Glis2, Gls2, Gm4956, Gna12, Gnb4, Golm2, Gpd2, Gpnmb, Gpr65, Gpt2, Gucy2c, H2-Aa, H2-Ab1, H2-Eb1, Hmcn2, Hnrnpa1, Cpd, Hpse,
Hspbap1, Htra2, Ica1, Ifi211, Igsf9, Il13, Il21, Il4, Inf2, Insl5, Ipo5, Irf6, Itgb5, Jarid2, Knop1, Kynu, Lad1, Lpcat1, Lsr, Ly6i, Lyl1, Maged1, Map7d1, Marcksl1, Megf8,
Mettl27, Mex3a, Mfhas1, Mfsd12, Mgarp, Mid2, Mob3b, Mpp2, Mtcl2, Muc3a, Myo5a, Nbdy, Ncald, Ncf1, Ndrg1, Ndrg4, Nebl, Nek6, Nfkb2, Nicn1, Nlgn2, Nol4l, Ntrk3, Oaf, Odc1,
Or12j2, Or13o1-ps1, Or51ai2, Or51q1c, P3h1, Palld, Papss2, Pard6g, Pcdhgc3, Pcx, Pde4c, Pde7b, Pde8a, Pdgfb, Pdxk, Phyhd1, Pias2, Piezo1, Plagl1, Plcb3, Plekhg5, Plk2, Plpp2, Plppr2, Plxna3,
Plxnb2, Plxnc1, Pparg, Prdx4, Prlr, Pter, Ptgfrn, Ptpn14, Pwwp2b, Pygl, Rab13, Rab26, Rab34, Rap1gap, Rassf3, Rbbp7, Rnf24, Rnf43, Rras, Rtkn, Rtl5, Rxra, Sap30, Saxo4, Scarb1,
Scd1, Scin, Selp, Sema6c, Septin8, Serinc5, Serpinb6b, Sfmbt1, Shb, Slc35d3, Slc49a4, Slc9a7, Smpdl3b, Smyd3, Sorcs1, Sord, Sowahc, Sptb, Src, Sspo, St6galnac6, Stra6, Susd2, Tbc1d2, Tbc1d30,
Tespa1, Tg, Themis2, Ticam2, Tlr9, Tmem151b, Tnfsf11, Tnip3, Tnni1, Trat1, Trib1, Tspan3, Ugt1a7c, Upp1, Urb2, Usp35, Vim, Whrn, Ypel4, Zbtb46, Zfp516, Zfp956, Zfta, Zmiz2, Zswim4

Study: GSE112566
